Gene set: TCS-359
Species: Homo sapiens
Database: Enrichr library LINCS L1000 Chem Pert Consensus Sigs
Set type: genes differentially expressed after treatment with a drug or compound
Resource: https://maayanlab.cloud/sigcom-lincs/#/Download

Up-regulated or higher (244):
ABITRAM, ACSL1, ACTA1, ACTB, ACTN1, ACVR1B, ADGRA3, ADGRE5, ADM, AGT, AIM2, AK1, AK4, ALDH1A1, ANO3, ARPC5L, ASAP3, ASS1, ATP6V1D, AUTS2, BBOX1, BCAT1, BCKDK, BPIFA1, BSG,
C1QA, C1QB, C2CD5, CA12, CA2, CCDC86, CCL5, CD14, CD151, CD2, CD3D, CD59, CDA, CDC20, CDSN, CHI3L1, CHIT1, CHP1, CITED2, CKB, CLTB, COL1A2, CP, CRYAB, CS,
CSF1R, CST3, CST7, CTDNEP1, CXCL10, CXCL13, CXCL9, CYB561, DBN1, DBP, DENND1B, DEPTOR, DMD, DNAJA3, EIF2S3, EIF5B, ELAVL1, ELP1, EMX2, ENPP2, EXOC5, FAM86B1, FAR2, FBXO46, FEZ2,
FHOD3, FOLR1, FUT8, GALNT14, GLRX5, GNA11, GNG10, GPR88, GSTA1, GYPC, GYS1, GZMK, HACD1, HAL, HIGD2A, HOOK2, HPGD, HRAS, HS2ST1, HSPB6, IDO1, IFITM1, IFITM2, IFITM3, IFRD2,
IGFBP2, IGFBP5, IGFBP6, IL13RA2, IL2RB, IL32, IMPA2, INHBB, JAG2, KLK12, KLK13, KRT1, KRT14, KRT16, LAMC1, LAPTM4B, LGALS2, LOX, LPIN1, LRRC8D, MALL, MAMLD1, MAOB, MAPK1, MB,
MED24, MEX3D, MICALL1, MMP9, MS4A1, MSRB2, MT1E, MTA1, MYL1, MYL6B, NDRG1, NEFM, NETO2, NHERF1, NOP16, NRIP3, NT5DC2, OSBPL1A, OSMR, OXTR, P2RX5, PAEP, PAM, PCNT, PDZK1IP1,
PFN2, PGGHG, PI3, PIP4K2B, PKM, PKP3, PLS3, PMM2, PNMA2, PODXL, POLR2L, POSTN, PPL, PPP2R1A, PRF1, PRKCQ, PRMT1, PRPF19, PRPF4, PRSS8, PSMD9, PTGER3, PTX3, PXDN, RAD23B,
RALGDS, RASGRP1, RGS13, RGS4, RIC8A, RIMS3, RIPOR2, RNF167, RORA, RPIA, RRAS2, RRP12, RRS1, RSL1D1, RXRA, S100A7, S100A9, SBNO2, SCNN1A, SCO2, SELENOP, SERPINA1, SERPINH1, SIRT3, SIX3,
SLC16A1, SLC27A2, SLC2A5, SLC3A1, SLC4A1, SLC6A8, SLC7A1, SMAGP, SNTB1, SPINK5, SPRR1A, SPRR1B, SPRR2B, SRSF1, SS18, STC2, STEAP3, STUB1, SULT1A1, SULT1C2, TBL1X, TCTA, TGFB1, TGFBR2, TGM1,
TLE4, TMEM158, TMOD3, TNNC1, TNNT1, TNPO2, TOMM22, TOX, TPX2, TRIM14, TRIM22, TSPAN4, UBE2M, UQCRFS1, VEGFA, WFDC2, WT1, ZNF512B, ZNF91

Down-regulated or lower (243):
GPM6A, ITM2C, IL20RA, SLC1A1, PDGFRA, LGR5, INSIG1, GLT8D2, SCUBE2, TVP23B, TM4SF1, IL1R1, ELK3, CCL2, RAB11FIP1, AEBP1, EDN3, CCNE2, CLGN, GSPT2, ACP5, ANXA3, CD99, FMOD, IRS2,
FXYD3, SLC23A2, FOSB, TIPARP, GSTM3, NR4A2, CHN2, GNAS, DACT1, PARP8, DPT, SORD, SLC4A4, GPX2, SLC12A2, WNT5A, COL9A3, ADIRF, TPPP3, KRT19, BAMBI, KRT13, LMBRD1, ARHGEF40, RARRES2,
VPS16, SIRT1, COMP, SEMA6A, PLGRKT, MAB21L2, MSMB, CLIC5, DAAM2, EPHA3, GPATCH8, IL6, NPY1R, ARNT2, CALD1, ETS2, EHF, EMILIN1, SLC17A7, REG1A, ZBTB18, PHIP, C7, NEFH, GLCE,
ABCA5, SSPN, CYP39A1, PALLD, CCN2, SLC16A6, GTF2B, SIM2, L1CAM, NPTX2, PCNA, SLC5A6, CDKN1B, AGR2, SELE, TCIM, THBS1, LRP4, NLGN4X, GOLGA8H, LXN, PVALB, PLA2G2A, CBR3, SQOR,
CEMIP2, COL14A1, GNG11, CUX2, APOLD1, TBX3, LIMCH1, SCD5, INHBA, FRZB, BHLHE41, SCGB1D2, SCG3, ENOPH1, ALDH1A3, TMEM100, E2F2, CYP1B1, TNFAIP3, TGFBI, HES1, SLC20A1, CSRP2, PTPRD, APOD,
STAT6, ST18, PNOC, ACAT2, MMP3, TAC1, SYT1, CFH, PID1, TFF3, PEX11A, FABP7, MFAP4, FXYD6, STEAP1, SERINC5, CTSK, TFF1, DPY19L1, LAMB1, CXCL8, CRISP3, SPOCK1, ADO, GREM1,
RNF13, COPS7A, MYH11, HS3ST2, SPINK1, SFRP4, LAMC2, ASPN, SNAI2, MX1, SERPINA3, ATP1A2, S100P, HSD17B4, COL10A1, DEFA5, PDE1A, COXFA4, SPARC, RAMP1, SNRPG, SLC2A10, CXCL1, TCN1, FABP4,
SAR1A, SNAP25, SRGN, VCP, SQSTM1, ADD3, DLX2, PIR, NTM, KLK2, NKX2-2, OLFM4, FOXF1, COX7A1, GLA, HHEX, DKK2, MGP, ANO1, NTRK2, ENPP4, FDPS, AGTR1, UPK1A, FOXF2,
HAT1, JAG1, AHR, CEACAM7, CTSO, CXCL5, CD40, CES1, TIMP3, PSD3, XPNPEP1, GNE, LEPR, NAP1L3, PROM1, TSPAN8, CXCL6, FOXA1, REG3A, MAFF, BCAS1, IER3, OLFM1, KCNK3, EGR2,
FIS1, BTG2, SCGB2A1, PSMC3IP, TNFAIP6, VEZF1, CYP1A1, KRT20, ZBTB20, ZNF32, SCGB2A2, MT1M, STON1, ATF3, UGT2B4, ECM2, HMG20B, RELN
